Set: trimethobenzamide-1920
Species: Homo sapiens
Database: Harmonizome dataset CMAP Signatures of Differentially Expressed Genes for Small Molecules
Set type: small molecule perturbation
Association: gene-small molecule associations by differential expression of gene following small molecule perturbation
Measurement: gene expression by microarray

Increased expression (98):
TNFAIP3, RNF167, CLBA1, PABPN1, ATG4B, CPNE7, KIF2A, CENPI, GADD45B, MED20, DTNA, REEP1, MXD4, PRKAB1, ITSN1, IRS2, ACOX2, HFE, PACC1, GRK6, DNAJC3, PC, ZMAT3, MOCS3, SLC2A6,
RAD50, OLFM1, LUZP1, BLTP1, SAMHD1, FGFR1, OASL, NCOA2, TCN2, ZNF688, MRPL57, PTPN18, TRIM29, TTLL4, CDC73, RARB, TTC3, AXIN1, H3C8, SMARCA4, C1orf116, UBE2G2, ERN1, TRAF4, CDH2,
PTDSS2, GLS, PIGZ, NIPAL3, CST8, MECP2, BCL2L14, ZNF280A, MPDZ, DGCR11, APOM, KMT2A, MCF2L, PPIL2, PCBP2, KRT4, SLC4A4, TNFSF8, PHLDA1, EPRS1, RANBP10, METTL25B, RIPOR1, EIF2AK1, CLIC4,
TPCN1, HIF1AN, CIZ1, PRKCQ, SEZ6L, SIN3B, SUPT20H, ACTC1, PSMB2, TAF12, NUDT2, MYL9, NSUN5P1, LY6G6C, GATC, TRPC1, PTGES, PIGO, PRPF39, SH2D3A, GRB10, RPS3A, PRPH

Decreased expression (98):
- ABCC4 (ATP binding cassette subfamily C member 4 (PEL blood group))
- ACTG2 (actin gamma 2, smooth muscle)
- AIRIM (AFG2 interacting ribosome maturation factor)
- ARGLU1 (arginine and glutamate rich 1)
- ARHGEF28 (Rho guanine nucleotide exchange factor 28)
- AUNIP (aurora kinase A and ninein interacting protein)
- C1orf174 (chromosome 1 open reading frame 174)
- CALCOCO1 (calcium binding and coiled-coil domain 1)
- CCDC47 (coiled-coil domain containing 47)
- CCNO (cyclin O)
- CERT1 (ceramide transporter 1)
- CHPT1 (choline phosphotransferase 1)
- CLK1 (CDC like kinase 1)
- CNR2 (cannabinoid receptor 2)
- CPOX (coproporphyrinogen oxidase)
- CROT (carnitine O-octanoyltransferase)
- CS (citrate synthase)
- CTSD (cathepsin D)
- CTSF (cathepsin F)
- DHRS1 (dehydrogenase/reductase 1)
- DIXDC1 (DIX domain containing 1)
- DPH2 (diphthamide biosynthesis 2)
- DYRK3 (dual specificity tyrosine phosphorylation regulated kinase 3)
- EDAR (ectodysplasin A receptor)
- EMC9 (ER membrane protein complex subunit 9)
- EXOC3 (exocyst complex component 3)
- FAIM (Fas apoptotic inhibitory molecule)
- FCGRT (Fc gamma receptor and transporter)
- GBA1LP (glucosylceramidase beta 1 like, pseudogene)
- GOLGA8B (golgin A8 family member B)
- GPR27 (G protein-coupled receptor 27)
- GTF2F2 (general transcription factor IIF subunit 2)
- GTPBP6 (GTP binding protein 6)
- IP6K1 (inositol hexakisphosphate kinase 1)
- IRF7 (interferon regulatory factor 7)
- JMJD4 (jumonji domain containing 4)
- KAT2B (lysine acetyltransferase 2B)
- KCTD15 (potassium channel tetramerization domain containing 15)
- KCTD3 (potassium channel tetramerization domain containing 3)
- KIFC1 (kinesin family member C1)
- KRT34 (keratin 34)
- LRP5 (LDL receptor related protein 5)
- LZTFL1 (leucine zipper transcription factor like 1)
- MACROH2A2 (macroH2A.2 histone)
- MAFG (MAF bZIP transcription factor G)
- MEIS3P1 (Meis homeobox 3 pseudogene 1)
- MEPCE (methylphosphate capping enzyme)
- MINDY3 (MINDY lysine 48 deubiquitinase 3)
- MMS19 (MMS19 cytosolic iron-sulfur assembly component)
- NOD1 (nucleotide binding oligomerization domain containing 1)
- NRBP1 (nuclear receptor binding protein 1)
- NSMAF (neutral sphingomyelinase activation associated factor)
- NSUN3 (NOP2/Sun RNA methyltransferase 3)
- NVL (nuclear VCP like)
- OR7E47P (olfactory receptor family 7 subfamily E member 47 pseudogene)
- OSBPL11 (oxysterol binding protein like 11)
- OSTM1 (osteoclastogenesis associated transmembrane protein 1)
- PADI1 (peptidyl arginine deiminase 1)
- PAK1IP1 (PAK1 interacting protein 1)
- PARP16 (poly(ADP-ribose) polymerase family member 16)
- PCDHGB5 (protocadherin gamma subfamily B, 5)
- PIGH (phosphatidylinositol glycan anchor biosynthesis class H)
- PLEKHO2 (pleckstrin homology domain containing O2)
- PODXL (podocalyxin like)
- PPT2 (palmitoyl-protein thioesterase 2)
- PRPF38B (pre-mRNA processing factor 38B)
- PYGB (glycogen phosphorylase B)
- R3HDM2 (R3H domain containing 2)
- RAD54L (RAD54 like)
- RCOR3 (REST corepressor 3)
- RGP1 (RGP1 partner of RAB6A GEF complex)
- RHBDF1 (rhomboid 5 homolog 1)
- RP2 (RP2 activator of ARL3 GTPase)
- SALL2 (spalt like transcription factor 2)
- SDF2L1 (stromal cell derived factor 2 like 1)
- SIGLEC15 (sialic acid binding Ig like lectin 15)
- SLC35C1 (solute carrier family 35 member C1)
- SLC35E3 (solute carrier family 35 member E3)
- SLC36A1 (solute carrier family 36 member 1)
- SLC38A12 (solute carrier family 38 member 12)
- SLC61A1 (solute carrier family 61 member 1)
- SNX15 (sorting nexin 15)
- TAC3 (tachykinin precursor 3)
- TASP1 (taspase 1)
- TLCD3A (TLC domain containing 3A)
- TMA7 (translation machinery associated 7 homolog)
- TRIM21 (tripartite motif containing 21)
- UBXN2B (UBX domain protein 2B)
- USP32 (ubiquitin specific peptidase 32)
- WNT16 (Wnt family member 16)
- YARS2 (tyrosyl-tRNA synthetase 2)
- YJU2B (YJU2 splicing factor homolog B)
- ZC4H2 (zinc finger C4H2-type containing)
- ZHX2 (zinc fingers and homeoboxes 2)
- ZIM2 (zinc finger imprinted 2)
- ZNF226 (zinc finger protein 226)
- ZNF394 (zinc finger protein 394)
- ZNF669 (zinc finger protein 669)
